GSE179880_10_v_12_e2f4_mouse
Mus musculus (genes given as human orthologs), Harmonizome dataset RummaGEO Gene Perturbation Signatures

e2f4 nt mrna strain c57bl/6 / skin fibroblast knockdown control vs atf3 sh5 mrna strain c57bl/6 / skin fibroblast knockdown shrna (RummaGEO, )

Study: GSE179880
Link: https://rummageo.com/term-search?q=GSE179880
Set type: gene perturbation
Association: gene-gene perturbation associations by differential expression of genes across RNA-seq samples from NCBI GEO
Measurement: gene expression by RNA-seq

Increased expression (43):
- ADH4 (alcohol dehydrogenase 4 (class II), pi polypeptide)
- ARPC1A (actin related protein 2/3 complex subunit 1A)
- ATP1B4 (ATPase Na+/K+ transporting family member beta 4)
- CBFB (core-binding factor subunit beta)
- CDH6 (cadherin 6)
- CITED1 (Cbp/p300 interacting transactivator with ED-rich tail 1)
- CNGA1 (cyclic nucleotide gated channel subunit alpha 1)
- EMC3 (ER membrane protein complex subunit 3)
- ERMP1 (endoplasmic reticulum metallopeptidase 1)
- FBXO28 (F-box protein 28)
- FGF2 (fibroblast growth factor 2)
- FLT1 (fms related receptor tyrosine kinase 1)
- FRRS1 (ferric chelate reductase 1)
- GFRA1 (GDNF family receptor alpha 1)
- GLA (galactosidase alpha)
- GMFB (glia maturation factor beta)
- GNPTAB (N-acetylglucosamine-1-phosphate transferase subunits alpha and beta)
- GXYLT1 (glucoside xylosyltransferase 1)
- HGSNAT (heparan-alpha-glucosaminide N-acetyltransferase)
- HINFP (histone H4 transcription factor)
- HOXD13 (homeobox D13)
- HSD17B7 (hydroxysteroid 17-beta dehydrogenase 7)
- IPPK (inositol-pentakisphosphate 2-kinase)
- IQGAP2 (IQ motif containing GTPase activating protein 2)
- MTPN (myotrophin)
- MYLIP (myosin regulatory light chain interacting protein)
- NAA50 (N-alpha-acetyltransferase 50, NatE catalytic subunit)
- NFYA (nuclear transcription factor Y subunit alpha)
- NUFIP2 (nuclear FMR1 interacting protein 2)
- OGFOD1 (2-oxoglutarate and iron dependent oxygenase domain containing 1)
- PCSK5 (proprotein convertase subtilisin/kexin type 5)
- PMAIP1 (phorbol-12-myristate-13-acetate-induced protein 1)
- PTGES3 (prostaglandin E synthase 3)
- SCN5A (sodium voltage-gated channel alpha subunit 5)
- SLC25A32 (solute carrier family 25 member 32)
- SLC2A13 (solute carrier family 2 member 13)
- SMARCA5 (SNF2 related chromatin remodeling ATPase 5)
- THAP12 (THAP domain containing 12)
- THAP2 (THAP domain containing 2)
- TMEFF1 (transmembrane protein with EGF like and two follistatin like domains 1)
- VPS29 (VPS29 retromer complex component)
- WASHC2C (WASH complex subunit 2C)
- WDR75 (WD repeat domain 75)

Decreased expression (48):
- PDK1 (pyruvate dehydrogenase kinase 1)
- CEMIP (cell migration inducing hyaluronidase 1)
- FHOD3 (formin homology 2 domain containing 3)
- CPA3 (carboxypeptidase A3)
- PCSK6 (proprotein convertase subtilisin/kexin type 6)
- PYCR1 (pyrroline-5-carboxylate reductase 1)
- C4orf36 (chromosome 4 open reading frame 36)
- PCCA (propionyl-CoA carboxylase subunit alpha)
- CAV1 (caveolin 1)
- CAV2 (caveolin 2)
- GARS1 (glycyl-tRNA synthetase 1)
- CDSN (corneodesmosin)
- PERP (p53 apoptosis effector related to PMP22)
- PDE6D (phosphodiesterase 6D)
- GNGT1 (G protein subunit gamma transducin 1)
- OLFML2B (olfactomedin like 2B)
- SUSD2 (sushi domain containing 2)
- ARID5B (AT-rich interaction domain 5B)
- ZNF609 (zinc finger protein 609)
- PARP3 (poly(ADP-ribose) polymerase family member 3)
- ABLIM1 (actin binding LIM protein 1)
- ALDH1L2 (aldehyde dehydrogenase 1 family member L2)
- MTHFD2 (methylenetetrahydrofolate dehydrogenase (NADP+ dependent) 2, methenyltetrahydrofolate cyclohydrolase)
- KANK1 (KN motif and ankyrin repeat domains 1)
- ISG20L2 (interferon stimulated exonuclease gene 20 like 2)
- AGL (amylo-alpha-1,6-glucosidase and 4-alpha-glucanotransferase)
- GJD3 (gap junction protein delta 3)
- ADAMTS5 (ADAM metallopeptidase with thrombospondin type 1 motif 5)
- ADCY5 (adenylate cyclase 5)
- PTPRZ1 (protein tyrosine phosphatase receptor type Z1)
- HNRNPH1 (heterogeneous nuclear ribonucleoprotein H1)
- B3GALNT2 (beta-1,3-N-acetylgalactosaminyltransferase 2)
- PALLD (palladin, cytoskeletal associated protein)
- PTX3 (pentraxin 3)
- CDC42EP3 (CDC42 effector protein 3)
- LGALSL (galectin like)
- AK5 (adenylate kinase 5)
- MIDEAS (mitotic deacetylase associated SANT domain protein)
- ASAP1 (ArfGAP with SH3 domain, ankyrin repeat and PH domain 1)
- TERT (telomerase reverse transcriptase)
- CRYAB (crystallin alpha B)
- RGL1 (ral guanine nucleotide dissociation stimulator like 1)
- SRRM1 (serine and arginine repetitive matrix 1)
- B4GALNT4 (beta-1,4-N-acetyl-galactosaminyltransferase 4)
- WNT3 (Wnt family member 3)
- RBBP4 (RB binding protein 4, chromatin remodeling factor)
- KIAA1671 (KIAA1671)
- NECAB2 (N-terminal EF-hand calcium binding protein 2)
